Gene list: BRD-K27772696
Species: Homo sapiens
Database: Harmonizome dataset LINCS L1000 CMAP Chemical Perturbation Consensus Signatures
Set type: small molecule perturbation
Association: gene-small molecule associations by differential expression of gene following small molecule perturbation
Measurement: gene expression by L1000 assay

Increased expression (8):
SLC4A8, TAF1A, AHI1, CEP152, BTNL2, MYH7, PITPNB, KBTBD2

Decreased expression (13):
RNF167, PFN1, CHP1, DLG4, ELMO3, NPTXR, UCP2, DAZAP1, GRINA, TBC1D16, KCNV1, TRIP6, LRFN3
